Set: LJP008 HA1E 24H-veliparib-3.33
Species: Homo sapiens
Database: Enrichr library LINCS L1000 Chem Pert
Set type: genes differentially expressed after treatment with a drug or compound
Resource: https://clue.io/

Up-regulated or higher (60):
CEACAM6, CORO1A, DCUN1D4, ZNF318, RPS5, DSP, CCL4, C6orf62, PPP2R5E, SNAI2, POSTN, PLBD1, FZD1, ID1, ELP1, ZFP36, TMC5, CXADR, SOX11, CNIH4, CEP15, TIMP3, CCND2, ZFAND5, CXCL8,
FABP5, COL3A1, AIM2, ADAMTS5, KLF4, CDC42, FRS2, IDO1, SESN1, IL2RG, TUBB2A, CXCL10, SULF1, SNX7, IGKV4-1, CXCR4, ROBO1, FBXL12, ASPN, SMPDL3A, TGFB3, PRR7, ALAS1, EVI2B, CYP3A5,
MMP12, ADGRF5, CEACAM5, ABHD6, IGKV1-5, SLAMF7, LAP3, PERP, RGS1, CXCL11

Down-regulated or lower (39):
- LEF1 (lymphoid enhancer binding factor 1)
- SLC12A2 (solute carrier family 12 member 2)
- TSPYL5 (TSPY like 5)
- C2CD5 (C2 calcium dependent domain containing 5)
- ARMCX6 (armadillo repeat containing X-linked 6)
- RNASE1 (ribonuclease A family member 1, pancreatic)
- PLTP (phospholipid transfer protein)
- PSD3 (pleckstrin and Sec7 domain containing 3)
- GRIA2 (glutamate ionotropic receptor AMPA type subunit 2)
- BHLHE41 (basic helix-loop-helix family member e41)
- TACSTD2 (tumor associated calcium signal transducer 2)
- PUF60 (poly(U) binding splicing factor 60)
- HSPA2 (heat shock protein family A (Hsp70) member 2)
- SEC14L1 (SEC14 like lipid binding 1)
- SYT1 (synaptotagmin 1)
- PRAME (PRAME nuclear receptor transcriptional regulator)
- CCNE2 (cyclin E2)
- MACF1 (microtubule actin crosslinking factor 1)
- IPO13 (importin 13)
- NRCAM (neuronal cell adhesion molecule)
- GOLGA8A (golgin A8 family member A)
- CADM1 (cell adhesion molecule 1)
- TOX (thymocyte selection associated high mobility group box)
- LOC100505650
- PROM1 (prominin 1)
- EHD3 (EH domain containing 3)
- MCAM (melanoma cell adhesion molecule)
- SNAP25 (synaptosome associated protein 25)
- ZNF395 (zinc finger protein 395)
- DNM1 (dynamin 1)
- AMIGO2 (adhesion molecule with Ig like domain 2)
- CDKN1C (cyclin dependent kinase inhibitor 1C)
- TNC (tenascin C)
- C3 (complement C3)
- NEFL (neurofilament light chain)
- SLC7A5 (solute carrier family 7 member 5)
- LDB3 (LIM domain binding 3)
- TFAP2A (transcription factor AP-2 alpha)
- IGFBP2 (insulin like growth factor binding protein 2)
